# Cell-essential genes in HCC1806

Organism: Homo sapiens
Source: BioGRID ORCS
Library: Avana (CRISPRn, knockout, Cas9)
Format: Pool, negative selection
Genes scored: 17670
Analysis: CERES
Hit criterion: Score.2 (FDR) < 0.05
Study: Meyers RM (2017), PMID 29083409

To identify gene hits at an FDR < 0.05, ORCS estimated FDRs for the CERES Avana dataset using customized gold-standard positive and negative sets of genes. The custom positive set included genes essential in at least 90% of cell lines in both the CERES Avana dataset (PMID:29083409) and the 10 lines included in Bertomeu et al. (PMID:29038160). The custom negative set included genes essential in zero cell lines from one of the two datasets and in <=10% of the other dataset.

Hits (2041):
YARS1, SNRPD1, GINS2, RAN, WEE1, EIF2S1, MASTL, PSMA6, PSMD14, POLR2L, PSMB3, POLR3A, SMU1, SARS1, PSMA1, SNRPF, AIRIM, CHEK1, PRPF19, CDC123, CCT3, YRDC, RPL18, DYNLRB1, PSMD6,
PRPF8, DTYMK, TUBB, UTP4, RSL24D1, POLR2I, RPL12, ESPL1, PHF5A, PSMD7, NARS1, PSMB5, UTP15, DBR1, COPB2, RPS6, POLR2J, FARSB, CARS1, PSMA4, CHAF1B, ATP6V1B2, SNRNP200, RUVBL1, RPL23,
BUD31, TBC1D3C, SF3A1, TRNT1, CDK7, POLR2E, KIF11, CDC27, POLR1A, VPS25, NEDD8, RRM2, RNGTT, INTS9, ATP6V1F, KPNB1, CDC23, PSMD13, TRMT112, HAUS1, SNRPB, VCP, BUB3, PPWD1, SDE2,
LRR1, RPL37, LSM2, POLR3B, ATP6V0C, MAK16, WDR82, NEDD1, PSMA5, DDX56, ANAPC11, PSMA2, HNRNPK, SPC24, XPO1, RPS20, DONSON, INTS11, DDB1, CENPN, RRM1, PRC1, DTL, LTO1, SF1,
AURKB, AARS1, POLR1C, PSMA3, TXN, RFC2, CTPS1, GGPS1, CDC16, RPS29, TBCB, TOP2A, GUK1, CDK1, PLK1, ETF1, SF3B3, TXNL4A, POLR3H, POLR2A, XAB2, RABGGTB, LUC7L3, TIMELESS, SCAP,
SNRPA1, ANKLE2, SF3B4, NIP7, POLR2B, RPS16, RPS11, CDC45, DDX55, MCM5, THOC7, SSU72, ZMAT2, RPL7, PAFAH1B1, TRAPPC3, COPA, NUDT21, RACK1, SEC13, RPS9, COPB1, PRELID1, NCBP1, PWP2,
CHMP3, TARS1, SS18L2, SBDS, RPA1, NOL10, UBL5, SOD1, DUT, EIF3A, HSPA9, RPL4, EIF3CL, MED8, RUVBL2, BRF2, CCT4, ALDOA, KARS1, WDR12, SAE1, NOP2, SNAPC1, RPL19, SNAPC3,
SNAPC5, BUD23, PCNA, FAU, POLR3K, MTREX, RPL27, POLR2G, ATP2A2, NCBP2, U2AF1, DHX8, RBM22, CTDP1, RPP21, SFPQ, SNW1, HARS1, PFDN2, MCM7, YKT6, PELP1, GAPDH, ALG11, SF3B5,
ATP1A1, DPAGT1, ATP6V1G1, TSR1, POLD3, POLR2D, RPL11, NUF2, BIRC5, SF3A2, PDRG1, ARL2, NSF, TANGO6, CDC20, CPSF4, CLNS1A, CAPZB, PRPF31, WDR18, DCTN5, TRAPPC1, PSMB4, ORC6, MYC,
SNRPE, SNU13, LSM8, ZPR1, METTL14, SNRPD2, CDCA8, DDX49, ACTL6A, POLR1B, IMP4, PSMD4, SMC2, PSMD3, SUPT6H, RCC1, ACTR1A, NAA50, GINS4, SLU7, RPS19, UBE2N, TUBG1, CSE1L, IARS1,
SRSF11, DDX54, EEF2, PMPCA, CENPW, USP5, THAP1, HAUS5, RNPC3, GEMIN5, DNAJC17, GINS1, GTF2B, PUF60, RPL5, MED11, POLE2, DYNC1I2, NDC80, URB1, SNRPB2, RPS17, NCAPG, POLR3F, GPN2,
NIFK, GTF2A2, PPP1R8, FCF1, RPL18A, CDK9, EIF2B3, RACGAP1, COPG1, FBL, DHX15, ERH, ADSL, NOP58, COPS5, UBTF, CDT1, TOP3A, RPS13, ELOB, ISCU, TRRAP, CNOT3, KIF18A, SRSF2,
XRCC6, UBA3, LETM1, CUL1, RPL14, CTCF, PPP2CA, SEC61A1, SNRNP70, NSMCE1, SPOUT1, CSNK2B, RPL9, RPL8, SNRNP25, CKAP5, HNRNPH1, DDX41, RPA2, GTF2E2, MCM2, PKMYT1, CDC5L, RRP12, DYNC1H1,
NOP56, PRIM1, YJU2, MTBP, RAD9A, TRPM7, CENPK, TAF6, PPP4C, NAE1, CHMP6, SRSF3, SRP54, MIS18A, RPL10A, LSM7, RPP14, TIMM10, HAUS6, CIAO3, NUTF2, CCT2, ATP6V0B, TAF1C, WDR55,
PRKRA, OSGEP, EXOSC5, ANAPC2, PRPF38A, WDR74, NUP205, CHAF1A, RBM8A, SCFD1, PSMC5, DDX10, NPLOC4, PCBP2, WARS1, COPZ1, PRELID3B, RPLP0, CLTC, NUP93, PES1, SKA3, POP5, ABCE1, KIF23,
MVK, QARS1, SRBD1, RPS27A, RPLP2, RBM25, GET1, PSMB2, LONP1, FDPS, WBP11, TFRC, COPS6, EIF2B2, MMS22L, BUB1B, WDR7, RPS15A, NFS1, RPL3, SF3A3, DCTN6, SMC6, DDX47, RPL38,
ATP6V1E1, NELFB, GSPT1, ARIH1, MCM6, PRMT5, IPO7, RBM14, AFG2B, RANGAP1, RABGGTA, PHB1, ELP6, NOC4L, TKT, DHX33, SNRPG, EIF5, SAP18, GRPEL1, METTL16, DHFR, UTP20, ARMC7, RPS25,
COPS3, ISY1, MED4, RFC3, CPSF3, ZMAT5, NUP85, ZNF830, TAMM41, PRMT1, NOP10, PSMA7, SNAPC2, WDR77, PLK4, NXT1, NOP16, PSMC3, TUBA1C, HAUS3, MARS1, BYSL, NUP133, SACM1L, EIF3I,
CRCP, CHERP, TUT1, TNPO3, SNRNP35, PAK1IP1, TTC27, RPA3, UBA2, CDC7, USP36, RPS14, MDN1, WDHD1, POLR2C, SUPT5H, RPF2, PDCD11, NUP98, SNRPC, TCP1, PSMB6, GINS3, CHMP5, HSPA5,
PSMD1, CCT8, SMC3, RAD17, TUBGCP2, SBNO1, INTS3, SF3B6, DNM2, PSMC6, WDR43, TRIAP1, SSRP1, EIF4A3, TOMM22, WDR5, CDC73, RPS8, ELP3, TYMS, U2AF2, IK, EMC3, XRN2, POLD1,
RSL1D1, NOC3L, POLR1H, SNF8, DHDDS, PHB2, AFG3L2, CFAP298, NACA, POLE, DNAJC9, CPSF1, CHCHD4, PMPCB, NAPA, RPE, PAICS, ANAPC4, GPN1, CIAO1, MCM4, BANF1, UPF1, TICRR, MAD2L1,
ATP6V1A, EIF1AD, ECT2, PKM, KRR1, RBBP8, CDC6, ALG2, PSMB7, GTPBP4, NUS1, SHQ1, RBBP5, FOXD4, PRPF6, INTS5, GOSR2, ATL2, EXOSC8, ANAPC1, PSMC2, EXOSC6, HAUS4, GARS1, NMD3,
MAD2L2, CRNKL1, SRP14, BRIX1, CDC37, YJU2B, RRS1, LYRM4, FEN1, TONSL, WNK1, EIF3F, VPS28, MED30, DAD1, CINP, ANAPC15, GEMIN6, HNRNPL, RAE1, DCTN2, NVL, CHD4, TBC1D3H, GET3,
LSM6, DDX5, EFTUD2, TBCD, COPE, RPL24, SASS6, NUP43, RPL17, ERCC2, RPS23, SENP6, NRF1, EXOSC4, POLR2H, ESF1, POLR1E, TMA16, RPS15, RPS18, INTS14, CLP1, CPSF2, RPL37A, RBBP4,
TRAPPC4, RPL26, RBM39, PGD, SLC39A7, RMI1, PAXBP1, IPO11, TOE1, RPL7A, RAD21, IMP3, SKIC8, SRSF1, ZNHIT2, NDOR1, USP37, CCNH, EIF3M, DHPS, WDR3, COPS8, SEC61G, HYOU1, GPN3,
NDUFAB1, RPAIN, NOP14, FNTB, TXNL4B, RPS28, PSMD11, PRPF4, TRAIP, NOL9, PPA1, RTCB, NLE1, CDC40, DPH3, ACTR10, CYCS, GMPS, ECD, SF3B2, SMG1, RPLP1, MNAT1, TRAPPC11, ELP5,
CNIH4, CENATAC, SYMPK, SRRM1, RPL32, HNRNPC, MIS12, DHX9, POLR3D, IPO13, HINFP, NSA2, SUPT16H, RPS24, GNL2, CTNNBL1, COPS2, RPL23A, RBM28, RPL13, KAT8, GEMIN4, MIS18BP1, YARS2, ATRIP,
NRDE2, SMN2, SRFBP1, NOB1, AQR, SMARCB1, SAP30BP, PSMC1, DHX37, DLD, RNMT, KANSL3, ROMO1, VARS1, RCL1, IARS2, RPAP2, RPL31, TTK, MED17, PSMG4, SNRNP40, PPAN, INCENP, DARS1,
POLR2K, POLA2, WDR1, DMAP1, PI4KA, RPN1, AURKA, POLR2F, CNOT1, SPC25, RTF2, GMPPB, CIAPIN1, PAF1, CTR9, PMF1, RBMXL1, RPL35, LSM3, MED6, RPP30, SEH1L, LARS1, PRPF38B, MCM3,
SF3B1, TINF2, EFL1, XRCC5, GTF2E1, DIS3, RPAP1, VHL, PAM16, EXOSC2, NBAS, SNRPD3, PLRG1, WDR70, MED18, PSMC4, YEATS4, EIF3G, POLD2, SRP72, EIF3D, COG3, TBL3, TSPYL5, TPR,
MTOR, FARSA, CRKL, RIOK2, TAF7, EPRS1, PELO, EBNA1BP2, ZC3H8, AHCTF1, GNL3, SPDL1, SNRNP27, ACTR6, PPIE, ESS2, EMC7, MYH9, UFD1, ARCN1, HSPE1, DHODH, TPT1, TBCC, HSPD1,
PYROXD1, WDR75, TRAPPC8, LSM5, KRI1, MAGOH, RFC5, IMPDH2, DDOST, DDX23, DDX42, SRSF7, TOP1, VIRMA, HMGCS1, THOC1, NOL12, ANAPC5, TPI1, SLC7A6OS, MPHOSPH10, GRWD1, EIF2B1, STX18, AP2M1,
THOC5, NRBP1, ILF3, CHMP4B, TRMT5, NAA15, CUL2, PPIL1, PTPN23, TOMM40, EIF3E, BANP, SGO1, RFT1, UQCRC2, PABPC1, MBTPS1, NOL6, HJURP, OIP5, NAPG, RRN3, BMS1, AQP7, NUDC,
EIF5A, MCM3AP, RPL27A, ZBTB35, AP2S1, INTS4, NUBP2, HDAC3, TOPBP1, PGS1, NFYC, CSTF1, RBM17, CCT6A, ORC5, ACTR8, RPS3A, EIF4G2, COPS4, ATP6V1C1, CCDC174, RBM48, FIP1L1, PPAT, NHP2,
INTS7, RPS12, SUGP1, METTL3, RPS3, SDHB, ST20-MTHFS, ARF4, EIF6, UBE2M, UBE2I, PCID2, TRAPPC5, UBR4, ZNF207, UPF2, GNB1L, GPS1, ILF2, HNRNPM, CAB39, CWC22, TUBGCP4, RPTOR, PPIL4,
USP8, CAD, XRN1, EIF4E, U2SURP, TAF1B, ALG14, VMA12, POLR3C, ANAPC13, TRAF2, DDX24, HSCB, RRP1, TIPIN, STX5, SON, LSM4, METAP2, RAC1, ATR, STAMBP, TAF5, UMPS, CFL1,
DNAAF10, PCBP1, SNAPC4, EEF1A1, BRD4, SNUPN, MED7, SKP1, BNIP1, SYF2, SKA1, NOM1, EMC1, ATP6V1D, RBM19, CIAO2B, RPL36AL, MFAP1, CENPH, TARDBP, TPRKB, RBBP6, LTV1, TIMM44, OGDH,
DDX18, ZC3H18, CDCA5, TERF2, PPP1R2, MRPL57, CXXC1, EIF4A1, TSEN54, HIRA, NAA20, TPX2, ANKRD20A2P, TSG101, HUS1, BORA, JAZF1, EXOSC7, EP400, DCTN4, NCAPG2, PDAP1, ORC4, NCAPH, GJA3,
INTS8, PRRC2A, SDHC, SMG5, UBE2L3, TCOF1, ELP2, SPCS2, RARS1, SUCO, NCAPD2, PPIL2, NAT10, RPP40, ZBTB11, UTP25, SYS1, CMTR1, TEX10, CCND1, UBE2D3, PFN1, MYBL2, PABPN1, GTF3C5,
VRK1, PPP1R12A, EEF1G, C9orf78, PSMD2, UTP3, PFDN6, DDX20, EWSR1, VMA22, SPRTN, NXF1, ORC3, PPARGC1B, GLMN, ELP1, MAU2, RTTN, HAPSTR1, SEM1, MUS81, WDR33, TTI1, PRPF40A, PPP1R10,
USP39, TXNRD1, KRABD5, UTP18, UQCRH, ACIN1, ENO1, ZNF492, BRCA1, AFG2A, MRPL21, NUP214, SRP68, INTS6, SETD1A, UBR5, GTF2H4, STIL, KIN, XPO5, RNF4, RPAP3, BUB1, MEPCE, DDX1,
SART3, CCNK, TUBGCP5, RPF1, RPS7, MED22, DDX51, CUL3, HNRNPU, ZNF407, GTF3C4, KGD4, KEAP1, TBC1D3B, ZNF236, POTEG, MVD, PRKRIP1, AK6, DCTN3, NELFA, ATIC, H3C15, DLST, SMNDC1,
UQCRB, EXOSC10, SMC4, SDAD1, ANAPC10, RNASEH2C, DSN1, ADAR, ELL, PHAX, MTPAP, MAT2A, CCT5, UTP6, SOD2, RPL36, NAA25, TTC1, NUP88, CCNA2, PSMD12, CFAP20, SNAP23, INTS1, KAT5,
GTF3C1, UBAP1, PTBP1, GART, RAB18, MYBBP1A, TBCA, SMC5, RPIA, RTRAF, RBM18, PGAM1, RPL7L1, EIF2B4, GOLGA6A, NUP160, CNN2, CHMP7, RMP64, KTI12, SCD, SLC35B1, ZNG1B, NAA35, PNPT1,
C19orf25, BARD1, MED26, GTF3C6, NSMCE2, SNIP1, BCS1L, PNN, DOHH, GBF1, CD2BP2, MMS19, UBE2C, SRP19, PSMB1, SREBF1, TIMM9, NUCLEOLIN, CACTIN, PSMD8, NCDN, DCPS, ORC1, POLR3E, HSPE1-MOB4,
NOL8, CNOT9, CENPT, THOC3, THG1L, POP1, RPL34, SLC4A7, TELO2, MSTO1, CEBPZ, TARS2, SAMM50, GTF2H2C, DDX11, SRPRA, MRTO4, GABPB1, UBA52, TSLIG1, SLX1A, NUP107, DNAJA3, ZNHIT6, TAF8,
RFK, ELAC2, PIK3C3, CMPK1, EIF3H, RPS5, EXOSC3, HMGCR, TUBGCP3, URM1, H2BC14, POLR1F, PTCD3, FTSJ3, BRF1, GTF2A1, TFIP11, CCAR1, GMNN, USPL1, UQCRC1, PPP1R11, ATP6V1H, NUBP1, ZRANB2,
TGS1, NAMPT, NUP62, OR4F4, SPCS3, ADSS2, RNH1, RNF8, MED20, RANBP2, TTC4, SRCAP, NDC1, TTI2, FAM32A, ATP5MF, EARS2, FITM2, PRPF3, FBXO5, OTOP1, STRN, MED9, YEATS2, SUPV3L1,
WTAP, PFAS, H2BC11, CENPA, ALG1, MARS2, MRPL12, SFSWAP, TUBA1B, SPDYE1, PPRC1, SUPT4H1, INTS10, MRPS21, EIF1, TMED7, ZNF676, SARNP, RHEB, BTF3, TSEN2, PPP1R7, ZWINT, STRAP, ZNF574,
ZCRB1, AAMP, IFITM3, SART1, SDHA, ACTB, SGF29, CYC1, BCLAF1, SURF6, C19orf53, WBP1L, GTF2H2, GABPA, LIAS, ABCF1, LSM11, CENPC, FPGS, RNASEH2A, UQCRFS1, CPSF6, SUMO2, IDH3A, TUBGCP6,
CDK11A, CDC42, TOMM20, PNISR, BCAS2, URI1, CDC26, SNRPA, TAF2, RFC4, ACTR2, PLA2G10, POLRMT, CEP131, CCDC86, SARS2, GTF3A, SRSF10, MRPL33, VPS41, MRPL38, NUCB1, FXN, FDXR, CHCHD1,
DR1, COX5A, QRSL1, LSG1, ISG20L2, VPS13D, SLC25A3, NCAPD3, DHX16, FAM25G, GET4, GTF2F2, TICAM2, AGAP6, PREB, RGPD6, UTP11, GTF3C2, HGS, COX7C, CCNB1, CHORDC1, HAUS8, PTPA, LENG8,
ERCC3, TAF1A, ANKRD49, ELOC, SRRT, POLR1G, ALYREF, WRN, CHGA, PALB2, SRP9, RPL6, NOP53, WDR83, ALG1L1P, SIN3A, ZCCHC9, DDX59, RPS19BP1, NSMCE3, CWC25, PRDM10, SSB, MZT1, GGTLC2,
TIMM13, EIF3B, RTEL1, THAP11, PNKP, NCAPH2, NUDCD3, ZW10, VPS72, DIMT1, GTF2H1, ANLN, ATP5F1D, NFYB, RRP15, CDIPT, PDCD7, PDCD5, ZNF559, DDX46, KMT2D, METAP1, SLBP, OR1J1, WAC,
RNPS1, NUP54, TP53RK, VEZT, RRP9, OR5K2, NOL11, CEP192, GAK, DDX19B, GEMIN7, HYPK, SEC16A, ATP5F1A, KHSRP, CWC27, ZFP90, SMARCE1, NELFCD, IPO9, NMT1, MRPL4, MRPS12, GALP, RIOK1,
PPP6C, CAND1, SPATA31A6, MRPL53, RPL17-C18orf32, CCDC59, NOLC1, MRPL10, HMGN2, MRPL45, TRA2B, UTP23, INTS2, NBEAL1, CTU2, LCE1C, FNTA, GLE1, RPS2, RAD51, PWP1, NUP58, GRB2, ATAD5, DDX6,
TFDP1, YY1, ZBTB17, HAMP, ELOF1, MOCS3, MRE11, COX17, KCMF1, EEF2KMT, MED27, INPP5K, COASY, ZNHIT3, TSLIG3B, CADM4, CSDE1, ATP5ME, HEATR1, ZSCAN20, MTHFD1, RPS21, DDX52, GFER, TIMM17A,
SLC7A8, CFLAR, MRPS23, NPIPA5, UBE2S, MRPL43, WDR73, EXOSC1, RPS27, RPN2, DDX27, TAF1D, CCDC51, TSEN34, NUP155, FMC1-LUC7L2, EXOC4, TUBB8, WDR24, CFD, HARS2, GOLT1B, SDC1, LSM10, FGF10,
CYB5B, TIMM23, SDHD, SMG6, GFM1, CHMP2A, PSMG3, ZNF317, RPL15, POGZ, LEO1, RPL30, ING3, DDX21, H2BC4, BET1, EIF5B, MRPS27, KRT10, PHF12, MED29, MRPL55, YAE1, CPAP, OR8D1,
TBCE, SCAF4, DHX36, ATP6V0D1, RNASEH2B, CPOX, ATF4, MRPL16, CDAN1, AARS2, NKAPD1, RAD51D, TLN1, NOL7, TXNDC17, NBPF3, DPH1, AATF, CEP152, INTS15, CLASRP, WDR25, PNO1, H2BC13, KLC2,
MRPL49, BOP1, LRPPRC, DNM1L, H2AX, EPN3, KIF20A, PUM1, SDHAF2, PSME1, CCDC144NL, INTS13, EIF2B5, MCMBP, COG4, NGDN, STARD7, PPP2R1A, AKIRIN2, GOLGA8K, TAPT1, NPIPB5, ZFC3H1, MED28, BDP1,
CCDC144A, EME1, ETFB, NUP35, OR4N2, DENR, LRRC37B, KIF14, BOLA2, KLHL11, THAP12, RNF40, NAF1, AASDHPPT, NPAT, NFRKB, TMX2, ASF1A, MRPL39, USE1, ASH2L, MRPL15, TFB2M, RBM42, MRPL27,
ATP5F1B, UQCRQ, HOXD13, USP1, UBC, MRPL34, LINC03124, DICER1, DSCR4, OR1D2, MRPL35, ARGLU1, ITGB7, KNL1, OR7A17, LAMTOR4, IFITM2, INS, RINT1, ARRB1, RPS10, KDM8, NPEPPS, CCDC9, PXN,
EXOC3, EFR3A, GTF2H3, RAD1, DCLRE1B, TIMM22, MYO1H, COG2, EMC4, ATP5PO, OR2T3, TPP2, CRLS1, TIMCC, PPP1R15B, MRGBP, NSRP1, ZNF253, NR2C2AP, MRPL23, THOC6, DNAJC8, REV3L, LRRC37A3, LIN52,
RBM33, GOLGA6L6, MCRS1, MRPL41, MRPL28, HLA-C, MICOS10, ZNF442, H2AC12, PAGR1, TACC3, ICE1, LAMTOR3, VPS36, POP7, ACSL3, CCDC159, GFPT1, NPIPA1, URB2, RBIS, FZR1, VPS18, ZC3HC1, H2AC13,
NPM1, CAP1, BIRC2, RPP38, TADA3, EXOSC9, SEPHS2, EIF4B, CCDC12, RPL28, DHX38, TPK1, ATP1B3, MRPL14, WDR46, ATXN10, ZNG1E, SGSM2, SYT1, RPSA, USF2, PTAR1, GLRX5, IYD, MFN2,
MRPL32, TTF2, FAM86B1, EIF4G1, GOLGA6L10, RNF20, DDX39B, CENPE, MRPS11, PPAN-P2RY11, WSCD2, ARFRP1, MRPS26, KANSL1, RPL41, CNOT2, NUMBL, MRPS5, MRPS18A, CLSPN, SSBP1, LENG1, DGCR8, ZFP69B, DDX19A,
MRPS24, MED10, HAUS2, CFDP1, E4F1, EIF3J, INO80, RRP7A, SLC25A19, SRPRB, RCC1L, FLII, PPY, NOC2L, CSTF3, OR1E2, TUBA1A, COX5B, OSTC, TOR2A, AHCY, GPATCH1, NOPCHAP1, OR7A10, MRPS9,
DCAF15, DNLZ, RARS2, ASB4, GAR1, TBL1XR1, UROD, KANSL2, RNF5, CCT7, LSP1, TRIP12, KCNC3, LARS2, TMED8, ST20, RARRES2, BUD13, RMI2, FANCM, MRPS14, DNTTIP2, ADRM1, MRPS6, TAF10,
CAMLG, ABHD11, RBM15, LTB4R2, H2BC6, TRMT6, RAD51C, LIN9, LURAP1L, OR7D4, PPP4R2, COA5, VPS51, UBXN4, TUSC3, RBX1, SERBP1, EXOC5, LCE3C, RIF1, TNNT2, ACHE, WDR48, ATP5F1E, COX6C,
GPR17, H2AC20, NASP, GOLGA8N, RCOR1, PPIH, CBLL1, RTF1, FAM133B, SRRM2, NOTCH2NLA, RPRD1B, PMVK, DDTL, HEMK2, NDUFS5, PPME1, MRPL18, MRPS34, BRAT1, IST1, BHMT2, FARS2, RNF14, LIPT1,
EEF1B2, CENPS, DHFR2, MRPS25, RBAK-RBAKDN, UQCC2, CWF19L2, KRTAP4-2, OR1J4, ZNF254, FKBP3, SETD2, DNAJC11, CSNK1A1, CDK12, CPNE7, SNRNP48, YTHDC1, GEMIN2, ATP5PB, TCERG1, ARID3A, XRCC3, DPY19L2, TADA2A,
TIMM29, IPPK, SMARCA4, ZDHHC17, CBX1, MED24, WBP4, ARF1, VPS37A, VMP1, RFC1, PDCD6, PC, RFFL, TEFM, GCSH, DCTN1, PDCD2, NSL1, CYFIP1, MRPL54, PPP1CB, ADAT2, SUCLG1, PYM1,
YPEL1, ACTR1B, ECT2L, BRAP, RRAGA, FNBP4, SLC39A5, COG7, OSBP, TNNT1, TEDC2, SRF, SLC39A10, H2AC6, OR4E2, PPIA, MRPL22, CHD8, EMC6, PSMD9, STAT5A, RGPD4, HCRTR1, CENPL, ZNF273,
RPL29, PFDN1, WHAMM, ZNF335, DLG1, PPL, MRPL44, ERVW-1, BTBD9, ELOA3BP, VPS37C, GTF2F1, GYS1, GRAMD1A, VARS2, SEC63, OR51E1, MRGPRG, PLEKHG3, ZNF629, COG1, OR6F1, MED21, C8orf44, NDUFB7,
UCHL5, SMARCA5, DBF4, SCAF1, SLC38A7, NFATC2IP, MRPL2, SPATA31G1, PAXIP1, SPDYE2, VPS33A, ZC3H4, TMEM167A, H2AC8, NPB, RUMY2, UFM1, RAB6A, SUCLA2, H2AC4, ABCG1, NSMCE4A, IDI2, SLC35G6, MIMS1,
TMSB10, CLUH, POTEC, MPHOSPH6, OR2A1, ZFP1, ARGFX, BCAR1, KRTAP5-7, TNFAIP2, ABCB10, MRPS2, ISCA1, NDUFB3, KCTD5, TGFB1I1, ZNF480, CLDND1, TUBB1, CYP4F11, MRPS35, XRCC2, EDC4, MRPS10, GSDMA,
PCDH1, H2AC14, CMKLR1, PSTK, LINC03040, SOX15, MRPS16, SLX4, MRPS22, CXCL14, HNRNPR, NUDT4, SLC25A26, MRPS7, FUBP1, GTF3C3, ICE2, PITRM1, TSC22D2, H3-3A, IFT70A, UNC45A, PRORP, NRDC, CTDSPL2,
USP10, CRACD, ATP10B, UBA5, POM121C, COX11, LARP4, ZNF658, H3C13, NDUFA6, 729574, DRAP1, ZZZ3, ACTL7B, ITPK1, C1QTNF4, TEDC1, RRP36, H2BC10, BCL9, STON1-GTF2A1L, MLST8, NIPBL, YTHDF2, SLC7A5,
PARN, OR10Z1, OR2T4, MRPL40, CRYAB, AGAP5, EGLN2, CRIPTO, FANCL, METTL1, TAF12, ZNF551, MRPL9, NDUFA11, CHTF8, DAP3, ISCA2, C1D, LYZL4, OR11H1, GLTPD2, SNX17, TRPV3, SRRM4, MRPL37,
ADAT3, ZNF431, ZNF816-ZNF321P, EXOC7, MED31, PPP2R3C, TMEM184A, NOSIP, ASF1B, ATXN7L3, BTF3L4, NPHS1, MED19, DRG1, SET, ANGEL1, GLS, MOG, DPH2, LAMTOR1, ZNG1C, BCCIP, NPIPB6, TM7SF2, SLC9B1,
TRPV2, ZNF468, NELFE, TMEM82, TSFM, EDAR, ERICH5, GON4L, ZNF638, ESCO2, USH1G, LINC02875, CHTOP, ZNF133, ZBTB7A, ABT1

Cells: HCC1806 (Cancer Cell Line)
Setup: Timecourse, 21 Days
Phenotype: cell proliferation
